Set: Stages ntcp huh hepatitis hbv, PMC4714683 (Table1)
Species: Homo sapiens
Database: Enrichr library Table Mining of CRISPR Studies
Study: PMC4714683
Set type: hits from tables of published CRISPR screens

Genes (22):
- CC2D2A (coiled-coil and C2 domain containing 2A)
- CD2BP2 (CD2 cytoplasmic tail binding protein 2)
- DUSP8 (dual specificity phosphatase 8)
- FBP1 (fructose-bisphosphatase 1)
- GNAO1 (G protein subunit alpha o1)
- GORASP2 (golgi reassembly stacking protein 2)
- IL1RAP (interleukin 1 receptor accessory protein)
- KAT5 (lysine acetyltransferase 5)
- LY6E (lymphocyte antigen 6 family member E)
- MTA2 (metastasis associated 1 family member 2)
- NUP155 (nucleoporin 155)
- OBSCN (obscurin, cytoskeletal calmodulin and titin-interacting RhoGEF)
- RARA (retinoic acid receptor alpha)
- RASA4 (RAS p21 protein activator 4)
- SH3YL1 (SH3 and SYLF domain containing 1)
- SLC33A2 (solute carrier family 33 member 2)
- SNX9 (sorting nexin 9)
- SPCS1 (signal peptidase complex subunit 1)
- TGFBR2 (transforming growth factor beta receptor 2)
- TRIM68 (tripartite motif containing 68)
- WDR26 (WD repeat domain 26)
- ZMAT3 (zinc finger matrin-type 3)
